Gene list: Ethylene Glycol-3525 mg/kg in Water-Rat-Bone marrow-3d
Species: Rattus norvegicus
Database: Enrichr library DrugMatrix
Set type: genes differentially expressed in rat or human cells and tissues after a compound
Resource: https://ntp.niehs.nih.gov/drugmatrix/

Up-regulated or higher (290):
Med1, P2rx7, Ctsz, Nlgn2, Prelid1, Ptprn2, Fbxl5, Cndp1, Sdhb, Hmox1, Sms, Gss, Nubp1, Ybx1, Creg1, Ptp4a3, Pip5k1c, Suox, Gfra3, Spc24, Gstp1, Alpk3, Hrk, Prph, Nrbp1,
Ptpn7, Kti12, Prpsap2, Ppp1ca, Lbr, Fermt3, Tuba1b, Lgals3, Trir, Dazap1, Asic3, Ncoa3, Cotl1, Serpini2, Tp53, Nipsnap1, Arpc1b, Lrba, Scn4a, Isca2, Polr2c, Alox5ap, Inhbe, Bach1, Hipk1,
Khk, Kmt2b, C2cd5, Sdf2l1, Gldc, Or7a38e, Slc14a2, Otud3, P2rx2, Unc119, Adra1d, Hnrnpa1, Isg20l1, Popdc2, Pabir1, Adam10, Psmb10, Prg2, Ywhag, Pld2, Ndufb8, Pecr, Dapk1, Dhrs1, Ccr5,
Pcmtd2, Gdi2, Ibsp, Grik5, Smad5, Atp1b3, Nxt1, Trim28, Rgr, Dpf1, Grm7, Pitpnm1, Ctsh, Id3, Psma1, Msrb1, Ewsr1, Mrps5, Lyz2, Vsir, Taldo1, Pom121, Lrg1, Cmtm7, Pnrc2,
Pts, Mcpt1, Prf1, Kcna2, Lsp1, Rps15, Rrp7a, Gda, Raly, Vipr1, Adora1, Hck, Banf1, Rbm3, Chrna1, Akr1a1, Pcyt1a, Baat, Psmc4, Emc6, Capn15, Pgls, Idh3g, Copb2, Capn9,
Pycard, Hmga2, Erp29, Adra2b, Orm1, Pfkl, Mmp2, Ifit1, Zfp787, Slc6a18, Padi3, Fmnl1, S100a4, Mbd3, Tacr1, Pgap6, Katnbl1, Hnrnpf, Rai14, Glod5, Odc1, Acta1, Dohh, Ghdc, Slk,
Crmp1, Samm50, Tnfsf12, LOC366772, Pcsk7, Lamp1, Isca1, Ppp1cc, Vps51, Rhoc, Mag, Pkd2, Brd2, Psmd13, Mov10, Eif4a1, Rabl6, Abhd14b, Mgat3, Adra1b, Map2k5, Gsta2, Limd2, Tfdp1, Acp5,
Pklr, Asns, Ubqln4, Setd1a, Lcn2, Hopx, Arpc1a, Rpl35a, Ccng1, Rapsn, Plac8, Lamtor1, Bsg, Smco4, Fcnb, Spon2, Chst10, Trak2, S100b, Atp5f1c, Abcb6, Acta2, Hemgn, Iqgap3, Srgn,
Cish, Cxhxorf38, Mmgt2, Lrrc41, Ctdsp1, Rps17, Atp1a3, Cnn2, Stmp1, Eif3g, Ppp4r3a, Eif4g2, Nkg7, Papss1, Jun, ARD1, Capg, Tspan8, Serpina3m, Exoc3l4, Psmc2, Pgk1, Sert1, Srsf5, Vps29,
Gatad2b, Pcna, Foxm1, Tpsb2, Anapc15, Dusp14, Mgst1, Sars1, Ostf1, Rpl10a, Ptpn18, Akap4, Arhgap8, Psme1, Ctss, Atp6v1c1, Arf5, Abtb2, Coa5, Deaf1, Slc7a7, Ypel3, Thpol1, Laptm5, Plat,
Polr2i, Slpi, Dusp2, RT1-Da, Bloc1s2, Tnf, Atp5mc2, Hal, Csrp1, Usp2, Stx1b, Gypc, Git2, Musk, Gorasp1, Eef1g, Pth2r, Cyp1b1, Tnpo3, Adora3, Vom2r40, Cyb561a3, Hp, Araf, Alox15,
Grn, Aanat, Rnaset2, Ppp1r18, Hpn, Ppm1f, Slc14a1, Foxa3, Cd320, Srd5a3, Nptxr, Mgat1, Zranb3, Rpl29, Tmem86a

Down-regulated or lower (310):
Acsl4, Actl6a, Afg3l2, Ahcy, Akt2, Alad, Alas2, Ankmy2, Ankrd10, Ankrd13c, Anp32e, Anxa1, Ap1s2, Ap2m1, Arf4, Arhgap11a, Arl2bp, Arl8b, Atg12, Atosb, Atp2b1, Atp5f1a, Atp5mc3, Atp6ap2, B3GNT1,
Baz1b, Bcas2, Bnip3l, Bpgm, Btg2, Bud31, Bzw2, C1qbp, Ca2, Calm3, Carhsp1, Casp2, Ccl6, Ccna2, Ccni, Cd2bp2, Cd74, Cdc42, Cdc50a, Cdca4, Cdh1, Cdk1, Cdk11bl1, Cdkn2c, Cdr2,
Cdv3l1, Cept1, Cert1, Cfl1, Cggbp1, Chchd3, Chmp5, Churc1, Cib1, Cic, Clk3, Clns1a, Clp1, Cltc, Cnot10, Cnp, Commd8, Cops4, Cr1l, Cs, Ctbp1, Cul3, Cxxc5, Ddx54, Dek,
Dennd5a, Dhrs11, Dhx38, Diaph1, Dnajc9, Dus1l, Dusp7, Dync1i2, Dync1li2, Eif4e, Eif5, Emc10, Eri1, Fam117a, Fbl, Fbxo11, Fcna, Fem1b, Fen1, Fgl2, Flna, Fmnl3, Fth1, Fundc1, Furin,
Gbe1, Gins1, Glul, Gmfg, Gpbp1, Gpnmb, Gpsm3, Gripap1, Gusb, H1f0, Haus4, Hbs1l, HIAT1, Hk1, Hmgb2, Hmgn1, Hmgn3, Hnrnpk, Hnrnpm, Hp1bp3, Hprt1, Hspe1, Incenp, Ip6k1, Itm2c,
Itpa, Jchain, Kdelr2, Kel, Kmt2c, Larp4b, Ldha, Ldhal1, Lig1, Lig4, LOC120102456, LOC685548, LOC690109, Lsm14a, Lsm5, Lyl1, Lypla2, Macroh2a1, Marchf6, Memo1, Mfn2, Mier1, Minpp1, Mki67, Mknk1,
Mkrn1, Mmp14, Mpp1, Mrfap1, Mrpl18, Mrpl28, Mrps12, Mrps30, Mrps35, Msl1, Msl2, Mta2, Mtarc2, Mthfd2, Ncapd2, Ndufa3, Ndufa5, Nek9, Nfe2, Cbfb, Notch2, Npy, Nup107, Nup210, Nup93,
Os9, Otud4, Pacc1, Pan3, Park7, Pcbp1, Pgam1, Phb2, Ppp1cb, Prc1, Prdx2, Prmt2ip, Prpf39, Prps1, Psma5, Psmd2, Psmd4, Ptcd3, Ptpn11, Ptpn6, Pum3, Racgap1, Rack1, Ranbp9, Rassf5,
Rb1, Rbbp6, Rbbp7, Rbis, Rbm10, Rbm17, Rbm25, Rbm39, Rbm8a, Rfc1, RGD1564906, Rnf10, Rnpc3, Rnps1, Rpl10, Rpl12, Rpl23, Rpl39, Rpl6, Rpp14, Rps11, Rps19, Rps20, Rps3a, Rps6,
Rps8, Rpsa, Rraga, Rrm1, Rsad2, Rsl1d1, Sdcbp, Sec11a, Selenof, Serbp1, Sf3b2, Skap2, Slc30a9, Slc40a1, Smap2, Smarcc1, Smox, Smpd1, Snrnp27, Snrpb, Snrpel1, Snw1, Snx3, Snx5, Sod1,
Son, Sparc, Spop, Srsf11, Stard7, Stk10, Stk38, Stmn1, Stradb, Stt3b, Sub1, Tada1, Tagln2, Tardbp, Tcp1, Tfrc, Tmcc2, Tmed9, Tmem14c, Tmem50a, Tnfsf13, Tomm22, Top1, Topbp1, Tpm2,
Tpt1, Trappc13, Tsc22d4, Tspan3, Ttyh3, Tubb4b, Tubb5, Txn1, Txnip, Tyrobp, Uba2, Ube2b, Ube2j2, Ubl3, Ubr7, Ucp2, Uhrf2, Uqcrh, Urod, Usp33, Vdac2, Vdac3, Wbp2, Wdr1, Wdr13,
Xpo1, Xpo7, Ybx3, Ypel4, Ywhah, Zc3h15-ps3, Zfand6, Zfc3h1, Zfp36l1, Zfp36l2
